Organism: Rattus norvegicus
Source: Enrichr library TG GATES 2020
Set type: genes differentially expressed in rat or human cells and tissues after a compound
Resource: https://toxico.nibiohn.go.jp/english/

Genes (1283):
2510039O18Rikl 2610008E11Rikl Aacs Abca1 Abcb11 Abcb1a Abcc3 Abcc6 Abcc9 Abcg1 Abcg5 Abcg8 Abhd1 Abi3bp Ablim1 Ablim3 Acat1 Dap Acbd6 Acer3 Acmsd Aco1 Acot1 Acot2 Acot4
Acot9 Acp6 Acsl4 Acsm2 Actr1b Acyp1 Adam8 Adamts5 Adamts7 Adamtsl2 Adgre5 Adgrv1 Adipor1 Adipor2 Adora2b Adss1 Afm Afmid Afp Agfg1 Agmo Ago2 Agpat3 Agtpbp1 Agxt2
Ahnak Aifm2 Aig1 Aimp2 Ajuba Akr1b15 Akr1b7 Akr1c14 Akr1c3 Akr1d1 Akr7a3 Albfm1 Aldh1a3 Aldh1b1 Aldh1l2 Aldh3a2 Aldh5a1 Aldoa ALDR5 Amacr Angpt2 Ankh Ankrd46 Ano1 Ano7
Anpep Antxr2 Anxa4 Anxa5 Anxa7 Ap3d1 Apcs Apex1 Aplnr Apoa4 Apoc4 Apol7a Apol9a Apon Apool App Appl1 Aprt Aqp7 Aqp9 Arhgap18 Arhgef28 Arl4d Arln Armc10
Arpp19 Arrdc2 Arrdc3 Arsa Asah1 Asap1 Ascl1 Asgr1 Asl Asns Aspa Asph Asxl1 Atad3a Tat Atoh8 Atp11a Atp2b2 Atp6ap1 Atp6v0e1 Atp8a1 Atp8b4 Atrn Atxn1l Atxn7l1
Awat1 B4galt1 B4galt5 Baiap2l1 Bco1 Bdh1 Bdh2 Bdp1 Bgn Bhlhe40 Bicd2 Bkgd Bmf Bmp5 Bnc2 Bnip3 Borcs8 Bpnt1 Bri3 Brix1 Btg3 Bzw1 Bzw2 C10h5orf15 C12h12orf43
C13h2orf76 C1galt1c1 C1qbp C1qc C1rl C1S1 C20h6orf136 C2cd2 C2h4orf46 C4bpa C4bpb C5h1orf210 C7h19orf25 C8a C8h15orf61 Ca2 Ca3 Cabcoco1 Cadps2 Capg Capn1 Capn10 Caprin1 Caprin2 Card10
Cars1 Casp3 Cavin3 Cc2d1b Ccdc68 Ccdc80 Ccl6 Ccm2 Ccna2 Ccnd1 Ccng1 Ccni Cct2 Cct4 Cct5 Cct6a Cd14 Cd302 Cd320 Cd38 Cd40lg Cd47 Cd5l Cd63 Cd68
Cdadc1 Cdc42ep2 Cdc42se1 Cdc50b Cdh2 Cdk14 Cdk18 Cdk9 Cdkl2 Cdkn2c Ceacam1 Cebpz Cela1 Cep44 Cerk Cers6 Ces1d Cfap20 Cfhr4 Cgref1 Chd1l Chmp4c Chn2 Ciao2b Ciapin1
Cidea Cinp Cipc Cited2 Cited4 Ciz1 Cks1b Clcn6 Cldn10 Cldn25 Clec2d2l2 Clec9a Cltrn Clybl Cmtm6 Cnksr3 Cnn3 Cnot4 Cog6 Col12a1 Col14a1 Col18a1 Col1a1 Col1a2 Col3a1
Col4a5 Col6a1 Col6a2 Col6a3 Coro1a Cotl1 Cpap Cpox Cpq Cpt2 Crem Crip1 Cryab Crybg2 Cryl1 Csad Csnk2a2 Csrp1 Csrp2 Cstb Cstf3 Ctdspl Ctps1 Ctr9 Ctsc
Ctsz Cux2 Cxcl12 Cxcl9 Cyb5r3 Cybb Cyfip2 Cyp2a2 Cyp2c13 Cyp2d3 Cyp2d4 Cyp2j3 Cyp2t1 Cyp3a18 Cyp3a2 Cyp3a9 Cyp4f1 Cyp4f4 Cyp4f6 Cyp51 Cyp8b1 Cystm1 Dab1 Dapk1 Dcxr
Ddc Ddx18 Ddx21 Decr2 Def8 Deptor Dgkd Dglucy Dhdds Dhrs3 Dhx58 Dimt1 Dlgap1 Dlst Dnajc3 Dnph1 Dock7 Dtx4 Dus1l Dusp1 Dusp22 Dusp6 Dux4 Dyrk2 E2f5
Echdc1 Ednra Ednrb Edrf1 Eef1e1 Eef1g Eef2 Efna5 Eid2 Eif1a Eif2a Eif2ak3 Eif2s2 Eif3a Eif3b Eif3d Eif3g Eif3i EIF3J1 Eif3m Eif4b Eif4ebp1 Eif4ebp2 Eif4ebp3 Elapor1
Ell2 Elovl1 Elovl5 Elovl6 Emc6 Emc9 Eml4 Eml6 Enc1 Enpp2 Entpd4 Epb41l5 Ephx1 Eprs1 Eps15 Erp44 Esm1 Esr1 Esrp1 Etnk2 Ets2 Exosc5 Extl1 Faap20 Fabp2
Fabp4 Fabp7 Fads1 Fads2 Fahd1 Fam110a Fam114a1 Fam117b Fam174a Fam234b Fam32a Fam43a Fam89b Fasn Fat1 Fbxl17l1 Fbxo46 Fcer1g Fcgr3a Fcna Fdx2 Fem1b Fez2 Fga Fgf21
Fgfr2 Fgfr3 Fgl1 Fgl2 Fgr Fkbp4 Fkbp8 Flcn Flvcr2 Fmo5 Fndc4 Foxo1 Fpgs Frmpd4 Fuca2 Fundc2 Fxyd1 Fzd1 Galk1 Galt Gar1 Gars1 Gart Gas5 Gas6
Gata6 Gbp7 Gclm Gdf15 Gga2 Ggct Ggcx Ggt1 Ghrl Gin1 Gjb2 Gjd3 Gldc Glg1 Gls2 GM11808 GM20498 Gnai3 Gng12 Gnl2 Gnl3 Gpam Gpat4 Gpatch4 Gpc4
Gpm6a Gpr108 Gpr141 Gpr155 Gprc5c Gpt Gpt2 Gramd1b Gramd2b Greb1l Grem2 Grtp1 Gsap Gsdmd Gss Gstk1 Gsta3 Gstm3 Gstm7 Gstp3 Gstz1 Gtpbp4 Gucy1b2 Gulo Gys2
H2al2l H6pd Hacl1 Hamp Hao1 Hao2 Hdac2 Hdac3 Hdhd2 Heatr3 Heg1 Helz2 Hey1 Hhex Hmgn2 Hmgn3 Hprt1 Hsd11b1 Hsd11b2 Hsd17b12 Hsd17b2 Hsdl2 Hspa13 Hyal3 Id1
Id2 Ifi30 Ifi35 Ifi44 Ifi44l Ifngr2 Igbp1 IGF1SL2 Igf2bp3 Igf2r Igfals Igfbp1 Igfbp2 Igfbp3 Igfbp7 Igsf10 Igtp Il11ra1 Il17ra Il18 Il18bp Il1r1 Il1rap Il33 Il3ra
Il7 Impa2 Impdh2 Inhba Inhbb Inhbc Inhbe Inip Inmt Inpp4a Ipo4 Ipo5 Ipo7 Irag1 Irf2bpl Irf6 Irf7 Irf9 Isg15 Islr Isyna1 Itga6 Itgal Itgav Itgb2
Itgb5 Ivd Jam2 Jcad Jmjd1c Jun Jund Kat2b Kcnb1 Kcnj15 Kcnk5 Kctd11 Kdelr3 Kdm5c Kdm8 Khk Kiaa0040 Kif21a Kifc3 KIS2 Klf11 Klf4 Klf6 Klhl12 Klhl2
Klhl21 Klhl22 Klhl24 Klk1c9 Kmo Krt18 Krt87 Ksr1 Kyat3 L3mbtl3 Lama3 Lamp1 Ldhd Ldlr Lepr Lgals1 Lgals3 Lgals3bp Lgals9 Lifr Limk2 Lims2 Lin7a Lipc Lmcd1
Lmnb1 LOC100909675 LOC100910237 LOC100910973 LOC100911030 LOC100912041 LOC100912469 LOC102546992 LOC102549726 LOC102550824 LOC102554026 LOC501038 Lox Loxl2 Lpl Lrat Lrig1 Lrp1 Lrp3 Lrp5 Lrp6 Ltc4s Lurap1l Ly6e Ly86
Lyz2 Lztfl1 Mab21l3 Macir Mafb Mafk Man1a1 Man2b1 Map1lc3a Map2k6 Map3k12 Map3k20 Mapkapk3 Mbl1 Mbnl3 Mboat2 Mcee Mcm6 Mcpt1 Mdfic Mdm2 Me1 Mecr Med12 Med9
Meox2 Mest Mfn1 Mgat2 Mgat4b Mgll Mical2 Mims2 Mindy2 Mindy3 Miox Mknk2 Mlxipl Mmd2 Mme Mmp15 Mmp19 Mmp2 Mocs1 Mpeg1 Mphosph8 Mreg Mrpl9 Mrps18a Mrps18b
Ms4a2 Ms4a6a Msi2 Msl3 Mtmr12 Mtmr2 Mturn Mup4l1 MUP8 Mvk Mx2 Myadm Mybbp1a Myc Myh7b Mylk Myo18a Myo1c Myo5b Myrf N4bp2 N4bp2l1 Naa10 Nabp1 Naca
Nagk Nampt Nap1l1 Napsa Nat8 Nat8f4 Ncald Ncdn Ncoa5 Ndst1 Nectin2 Nectin3 Cdk8 Neurl1 Neurl3 Nfe2l2 Nfib Nfil3 Nfkbiz Nherf1 Nhsl3 Nim1k Nip7 Nme2 Nmrk1
Nob1 Nol3 Nol8 Nolc1 Nop16 Nop2 Nop53 Nop56 Nop58 Nox4 Npdc1 Nqo2 Nr1i3 Nr2c1 Nr2c2ap Nrbp2 Nrdc Nrep Nrg1 Nsa2 Nsun2 Nt5e Nucb1 Nucleolin NUDT10
Nudt14 Nudt4 Nupr1 Nus1 Nutf2 Nxt1 Nxt2 Oaf Oas1a Obp3 Ociad2 Ocln Olr59 Omd Orm1 Osbpl8 Osbpl9 Ostn Otub2 Otud1 Oxr1 Oxsm P2rx7 Pabpc1 Pabpc1l2a Pabpc4
Pafah1b3 Pak1 Pak1ip1 Papss2 Paqr7 Paqr9 Pard3 Parm1 Parp12 Parp4 Pclaf Pcsk6 Pctp Pdcd4 Pdcl3 Pde3b Pde7a Pdgfra Pdgfrb Pdlim1 Pdzrn3 Pelo Pepd Per2 Pfkfb1
Pgam5 PGAME1 Pgpep1 Pgrmc2 Phb2 Phgdh Phlda3 Phtf1 Pigx Pim3 Pisd Pklr Pla2g12a Pla2g15 Pla2g6 Plau Plbd1 Pld1 Pld4 Plekhb1 Plgrkt Plin3 Plk2 Plpp6 Plppr3
Plxna2 Pmepa1 Pmm1 Pnck Pnp Polr1c Polr1d Polr1e Polr1f Polr3g Pomgnt1 Poteml2 Ppan Ppdpf Ppia Ppif Ppl Ppm1k Ppp1r10 Ppp1r12a Ppp1r3b Ppp2r1b Ppp2r2b Ppp2r2d Ppp2r5c
Ppp2r5e Prcp Prelp Prep Prickle1 Prkaa1 Prkag2 Prkca Prkcb Prkra Prlr Prmt2ip Prodh1 Prodh2 Prom1 Prpf4b Prss32 Prss8 Psma1 Psma6 Psma7 Psmb8 Psmb9 Psmg2 Psmg4
Tep1 Pter Ptgfrn Ptgis Ptgr2 Pth1r Ptn Ptprc Ptprd Ptprf Ptprj Ptprs Ptrh1 Ptrh2 Purb Pus1 Pvalb Pvr Pycard Pygl Qars1 Qprt R3hdm2 Rab27a Rab32
Rab3d Rab3ip Rab6a Rabac1 Rabgef1 Rabggtb Rac2 Raph1 Rarb Rarres2 Rasa3 Rasgef1b Rb1 Rb1cc1 Rbbp8 Rbfa Rbp7 Rcan2 Rchy1 Rcl1 Rdh5 Reep3 Reep5 Reep6 Retreg1
Rgs3 Rhbdf1 Rhebl1 Rhobtb1 Rhoc Rhoxf8 Rig1 Rin2 Rmdn2 Rnase1l2 Rnd2 Rnd3 Rnf13 Rnf138 Rnf144a Rnf151 Rnf185 Rnf41 Rnf6 Rnls Rnpepl1 Rph3al Rpia Rpl12 Rpl14
Rpl18 Rpl18a Rpl19 Rpl22 Rpl23 Rpl23a RPL31-PS25 Rpl34 Rpl35 Rpl4 Rpl6 Rpl7 Rplp0 Rps15 Rps16 Rps24 Rps3 RPS3A1 Rps5 Rps8 Rreb1 Rrs1 RT1-CE1 Rt1-ec2 RT1-S3
RT1-T24-4 Rtn4 Rtn4rl1 Rtn4rl2 Rtp3 Rtp4 Rybp S100a10 S100g S1pr1 S1pr2 Sall1 Sars1 Sbspon Scamp5 Scarb1 Scd Scn1b Scrn1 Sdc1 Sdc2 Sdr42e1 Sec14l2 Sec31a Secisbp2l
Sectm1b Selenop Selenow Sema3b Serpina6 Serpine2 Sesn2 Sestd1 Sez6 Sfi1 Sfxn5 Sgcb Sgk1 Sh3bgr Sh3bgrl Sh3d19 Sh3glb1 Shank3 Shld2 Siae Sigirr Sik2 Simc1 Skil Slain2
Slc10a1 Slc11a2 Slc12a4 Slc13a2 Slc13a4 Slc16a1 Slc17a2 Slc20a1 Slc22a1 Slc22a17 Slc22a23 Slc22a25 Slc22a30 Slc22a5 Slc22a7 Slc22a8 Slc25a13 Slc25a17 Slc25a23 Slc25a36 Slc25a45 Slc25a48 Slc29a1 Slc30a10 Slc34a2
Slc38a2 Slc39a10 Slc39a8 Slc3a1 Slc40a1 Slc46a1 Slc48a1 Slc4a4 Slc5a1 Slc66a3 Slc6a13 Slc6a8 Slc6a9 Slc7a1 Slc7a7 Slco1a1 Slco1a6 Slco2a1 Slpi Smad7 Smap1 Smarca4 Smim14 Smlr1 Smoc1
Smpdl3a Smyd2 Snapc3 Sncaip Snx11 Snx12 Snx2 Snx24 Snx33 Sorbs3 Xdh Sorl1 Sowahc Sox18 Sox6 Spata2L Spg7 Spidr Spin2b Spin4 Spink1 Spns2 Sppl2a Spryd7 Spsb4
Sptan1 Sri Srsf1 Srsf6 Ssx2ip St6gal1 St6galnac4 St8sia3 Stac3 Stap2 Stard4 Stat1 Stat2 Stat5a Stat5b Stau2 Stc2 Steap3 Stk16 Stx18 Stxbp1 Sult1c2a Sult1c3 Sult1e1 Dst
Sult2a6 Syf2 Syne1 Taf4b Tango2 Tap1 Tap2 Tax1bp3 Tbc1d14 Tbc1d15 Tbc1d2 Tbc1d9 Tbcel Tbl1xr1 Tbrg4 Tcf7l1 Tcirg1 Tent4a Tent5c Tgfbi Tgm2 Tgoln2 Thbd Them4 Them7
Thoc2 Ticam1 Timm10b Timm8a1 Tirap Tlcd1 Tlcd4 Tln2 Tmbim7 Tmco6 Tmem106b Tmem11 Tmem132e Tmem144 Tmem150a Tmem164 Tmem184c Tmem252 Tmem37 Tmem41a Tmem41b Tmem50b Tmem64 Tmem86a Tmem98
Tmod1 Tnfrsf12a Tnfrsf1b Tnfrsf9 Tnfsf13 Tnk2 Tollip Tom1l1 Tomm20 Tomm70 Tor1b Tox3 Tp53bp2 Tp53inp2 Tpmt Traf4 Trak1 Trak2 Trappc1 Trappc13 Trappc6a Trhde Trib1 Trib3 Trim2
Trim24 Trim32 Trim36 Trim5 Trio Trip11 Trip6 Trmt10b Tsc22d1 Tsku Tspan31 Tspan33 Tsr1 Tsx Ttc36 Ttc39b Ttll7 Txndc12 U2surp Uba7 Ubash3a Ube2l6 Ube3a Ubtd2 Ubxn1
Uck2 Ucp2 Ugcg Ugt2b1 Ugt2b34l1 Umps Unc5b Use1 Usp18 Usp2 Utp14a Vamp7 Vangl1 Veph1 Vim Vps13b Vps37b Vrk3 Wasl Wdfy1 Wdr12 Wdr13 WDR20RT Wfdc3 Wnk1
Wnt4 Wwc3 Xbp1 Xiap Xkr8 Xpnpep2 Xrcc1 Xrcc6 Ybx3 Ypel3 Yrdc Ywhah Zdhhc2 Zdhhc23 Zeb2 Zfas1 Zfp385a Zfp503 Zfp612 Zfp639 Zfp655 Zfp68 Zfp697 Zfp703 Zfp770
Zfyve9 Zkscan1 ZMIZ1OS1 Zmiz2 Zpr1 Zscan26 Zscan5b

Set: 28d EE
